Organism: Mus musculus
Source: Enrichr library RNAseq Automatic GEO Signatures Mouse
Set type: genes differentially expressed between conditions of a GEO RNA-seq study

Up-regulated or higher (250):
Abhd13, Adamts2, Aen, Agrn, Alyref, Anln, Ap3s2, Apoe, Apold1, Aprt, Arhgap10, Arhgdib, Arih1, Arl8b, Asl, Atf6, Atp5f1e, Atp5mf, Atp5mj, Atrn, Bag4, Bax, Bloc1s2, C1qa, Ca6,
CAAA01147332.1, Cand1, Capza1, Cavin1, Ccna2, Ccnb1, Chchd4, Chd3, Chmp7, Col1a1, Col1a2, Cox6b1, Cox6c, Cox7b, Cox7c, Coxfa4, Cryab, Ctsa, Ctsz, Cxcl16, Cyba, Cyc1, Dbf4, Dbi, Ddx24,
Ddx39a, Decr1, Dnajc7, Dtymk, Dynll1, Eif2s2, Eif3h, Eif5, Eif6, Elavl1, Emp3, Emsy, Epha5, Fabp5, Fmo1, Gbp6, Gjb2, Gli3, Glud1, Gm10053, Gm10076, Gm10175, Gm14434, Gm29666, Gm3052,
Gm7536, Gm7666, Gm8355, Gm9794, Gpc6, Gpr37, Gtf2h5, Gtf3c4, H2az1, Hmgb2, Hmox1, Hnrnpc, Hsd17b12, Hspa14, Hspe1, Htt, Il10rb, IL1F9, Il6st, Irf2bp2, Itga5, Bri3, Jpt1, Kif24, Kmt2a,
Laptm5, Larp4b, Ldb1, Lgals3, Lipa, Lonrf1, Lrrc59, Lsm6, Ltap1, Map3k11, Map4, Mcmbp, Med1, Mef2c, Metrn, Mmadhc, Mmgt1, mt-Atp6, mt-Co2, mt-Co3, mt-Nd1, Mt2, Psap, Mup10, Mup18,
Ndufb3, Ndufs3, Nfia, Nme2, Nop56, Nudt3, Ost4, Oxct1, Paip1, Parp12, Patj, Pdcd6ip, Pfdn2, Phip, Plxnb1, Ppp1cc, Ppp3r1, Ppp5c, Prdx6, Preb, Prim2, Prkn, R3hdm4, Rab11b, Rabgap1l,
Ralb, Rassf2, Rbbp7, Rbm17, Rbm42, Rbm5, Retreg3, Rfc5, Rhog, Rnaset2b, Rnf181, Rpl10, Rpl13a, Rpl18a, Rpl22l1, Rpl24, Rpl28, Rpl28-ps1, Rpl29, Rpl31, Rpl34, Rpl35rt, Rpl36al, Rpl37a, Rpl38,
Rpl39, Rps10, Rps12l1, Rps13, Rps15a, Rps23-ps1, Rps27, Rps29, Rps6, Rps7, Rps9, Rrp1, S100pbp, Scarb2, Scpep1, Sdc4, Sec63, Selenof, Serinc3, Serp1, Sfpq, Sigmar1, Ski, Skp1, Slbp,
Slc25a46, Slc30a5, Slc35e1, Slc39a1, Smarce1, Smc4, Snx5, Sos2, Specc1, Sqle, Sra1, Srprb, Srsf5, Sub1, Suv39h1, Tab2, Taok2, Tbrg4, Tecr, Tfg, Tk1, Tle5, Tm4sf1, Tmem87a, Tmem97,
Tmf1, Tmsb4x, Trim2, Trim27, Uap1l1, Uba1, Ube2l6, Ube2v2, Uqcr10, Uqcrh, Usp34, Usp39, Vamp3, Vps26c, Wars1, Washc4, Zbtb38, Zbtb7a, Zfp106, Zfp36l2, Zfp575, Zfp950, Zfr, Zmat2, Zmynd11

Down-regulated or lower (250):
Aak1, Aars1, Abl2, Acly, Acsl5, Actr2, Adam17, Aftph, Agap1, Agpat5, Agps, Ahnak2, Ahsa1, Akap11, Aldh18a1, Ankrd17, Ap1b1, Ap2m1, App, Appbp2, Arhgap30, Arhgef7, Asph, Atg9a, Atp6v1d,
Atxn2, Brd4, Bub1, Cacfd1, Cacul1, Cbx6, Ccdc47, Ccnd3, Cdc40, Cdc42se2, Cdk8, Cflar, Chka, Ckap2, Cmtm4, Cnih1, Copa, Cops7a, Creb3l2, Crebbp, Csk, Csnk2a1, Ctps1, Cul5, Dag1,
Dcun1d1, Ddb1, Ddx18, Ddx3x, Dennd5a, Dhx15, Dhx9, Dnah7b, Dnm1l, Dock7, Dpf2, Dync1h1, Efcab7, Egln1, Eif3a, Eif3g, Emc3, Ermp1, Etfdh, Etnk1, Fam53b, Fkbp3, Frmd4a, Fxr2, Gabpb2,
Gask1b, Gcn1, GM10040, Gm10108, Gm10123, Gm13285, Gm13464, Gm14288, Gm14391, Gm14419, Gm15097, GM15662, Gm17132, GM20678, GM21962, Gm37515, Gm42669, Gm42785, Gm43540, Gm6710, GM9864, Gnas, Gng12, Golim4, Gpi1,
Gsk3b, Gtf2i, Gtf3c1, Hcfc1, Hdlbp, Herc1, Hipk1, Hspa8, Immt, Incenp, Ipo7, Irak1, Ist1, Itfg1, Itga4, Itgav, Kazn, Kcmf1, Kdm3a, Klhl9, Kpna2, Lactb2, Larp1, Lars2, Lbr,
Ldha, Lmtk2, Lrrc8d, Maged1, Mapk1, Mdn1, Megf8, Mia3, Mrpl48, mt-Atp8, mt-Nd5, Mxd4, Myo5a, Myo7a, Nap1l1, Ndufb10, Ndufs2, Nedd4, Nfat5, Nfic, Nnt, Noc3l, Nomo1, Nopchap1, Npepps,
Pafah1b2, Pakap, Pdap1, Pde11a, Pdia6, Pfkp, Phb1, Phf14, Phf3, Pigk, Pign, Pigt, Pitpna, Pom121, Ppm1g, Ppp1cb, Prdx5, Prkacb, Prkar1a, Prpf19, Prpf31, Prpf8, Psat1, Psmc2, Psme4,
Ptpn11, Pvr, Rab10, Rab14, Rab5b, Raly, Rbmxl1, Rlim, Rnf141, Rnf217, Ro60, Rpl14, Rpn1, Rps13-ps2, Rrbp1, Rsrc2, Sbf2, Scaf11, Scd1, Scd2, Sel1l, Serinc1, Sfr1, Shprh, Slc16a1,
Slc38a2, Slc39a10, Slc6a17, Slfn9, Sparcl1, Srp54b, Srpk2, Srrm1, St13, Strbp, Strn, Suclg2, Suz12, Tacc3, Tars1, Tex264, Tgtp2, Thoc2, Tinagl1, Tnfrsf22, Tnpo2, Tnrc6b, Tpt1-ps3, Traf5, Trak2,
Trio, Trip11, Tsc22d4, Ttc13, Txndc16, Txndc5, Ubap2l, Ubb-ps, Ubr4, Ugp2, Unc5c, Usp9x, Vdac1, Vps26a, Wdr31, Wdr6, Wdr82, Wsb2, Zbed4, Zbtb1, Zc3h7b, Zdhhc21, Zfhx2, Zfp638, Zfp91

Set: Gabaa Enhancement Potentiates Radiation GSE159829 3
Study: GSE159829
